# Oligodendrocyte Intrinsic Mir-27A Remyelination GSE135308 1

Organism: Mus musculus
Source: Enrichr library RNAseq Automatic GEO Signatures Mouse
Set type: genes differentially expressed between conditions of a GEO RNA-seq study

Up-regulated or higher (250):
Hap1, Cbln2, Gm5113, H3c1, Tubb4b, Cenpf, Etf1, Glul, Ythdf2, Ptbp3, Ankra2, Tpgs2, Kif11, Gm9938, Col11a1, Vkorc1l1, Cdc20, Mis18bp1, Fkbp9, Kif4, H2ac13, Sgo2a, Uhmk1, Psme4, H2bc24,
Arvcf, Ednrb, Rbm28, Fignl1, Zfp275, Slc27a3, Spc25, Ppp2r2c, Pimreg, Poc1a, Gng4, Ptgds, H4c6, Stmn1, Birc5, Kifc1, Fgd4, Tubb3, H1f5, Fancd2, Nusap1, Kpna2, Peg3, Spag5, Wdr82,
H2ac22, Mageh1, H3c15, Kif22, Klhl11, Smim3, Zfp367, H2bc3, Trim35, Bpnt2, Gsn, Cdc25c, Ccnb2, Slc38a2, Csnk1a1, Kif20a, Sox2, H3c10, Eda2r, Cks2, Olig1, Mki67, H2ac15, Ube2c, Bub1,
Tsn, F2r, Nudt19, Opcml, Ptar1, Rab27b, Rcc2, Ccna2, Ckap2, H2bc13, Pop5, Polg, Nono, Atad2, Pja1, H2bc12, Myo18b, Uck2, Pgam5, Mad2l1, Nek2, Flnb, Insig1, Tk1, Col12a1,
H1f2, Gas2l3, Glyr1, Ect2, S1pr1, Ext1, H3c7, Fsd1l, Tuba1c, H3c8, Pclaf, Rras2, Sapcd2, Tpx2, H3c2, Serp1, Stard4, H2bc8, Ippk, Top2a, Kif20b, Cyth3, Plcd1, H3c3, Anln,
Nipsnap1, Tub, H2ac8, H2ac12, Gas6, Prc1, Cntn1, Pgap1, H2ac11, Cenpa, Hipk1, Rrm2, Ncapg2, Pbk, Kif23, Ccnb1, Kif2c, Mcm3, Fam43a, Depdc1a, Emp1, Itga6, Kif15, Pigu, Arl5b,
Arhgap11a, H1f1, 2410002F23Rik, H4c2, Rlbp1, Bdh1, Nuf2, H2bc15, Aurkb, Ift46, Uhrf1, Atxn1l, Sybu, Knstrn, H2ac20, Hp1bp3, Nucks1, Dgat2, Scpep1, H3c13, Narf, Ncapg, Cd24a, Col16a1, Foxj1,
Canx, Mns1, Cdk1, Septin2, Fbln2, Glce, Cep55, Racgap1, Ppp6c, Ewsr1, H4c12, H2ac25, H2bc18, Cdca2, Lgals1, Ankfy1, Ssx2ip, Phtf1, Olig2, Phtf2, Arhgef39, Iqgap3, Cdca3, Esco2, Cdkn1c,
H2ac4, H4c11, Rbbp5, Sae1, H2ac18, Ndufa6, Rangap1, Fam199x, HIST1H2AP, Prkar1a, Abhd8, Cbx5, Tppp, Nkain2, Tnc, Brca1, H3c6, H3c11, Ddc, Rab31, Matn2, Cdca8, Mrps12, Ndc1, Zfp512,
Neu4, Sipa1l2, Pcna, Capn6, H2ac6, Bub1b, H2bc14, H1f3, Rin2, H2bc11, Hmmr, H2bc9, Trp53inp1, Thsd4, Prph, Rmnd5a, Ncaph, Knl1, Aspm, Ckap2l, Ccne2, Kntc1, Kif1b, Scarb2, Cenpe

Down-regulated or lower (250):
Stag3, Gltp, Rsad2, Calm3, Ndrg2, Glrb, Wsb1, Suco, Nek6, Adora2b, Sema6d, Dnajc3, Srxn1, Rgs4, GM10800, Dram2, Snn, Ccdc190, Ppp1r3c, Fstl5, Gpam, Lancl1, Pdlim4, Heca, Col4a5,
Bmerb1, Septin8, Disp3, Plpp3, Gria2, Rasal2, Kat2b, Rasgef1c, Dbndd2, Slc39a10, Cnih3, Lrig1, Ifit3, Septin4, Flrt2, Nckap5, Cnn1, Ehbp1, Septin11, Bcap29, Prkg1, Abcd2, Sorcs2, Abca1, Sat1,
Acss1, Mobp, Sel1l3, Nfkbiz, Bmper, Ccng1, Clca3a1, Gca, Maneal, Chgb, Acss2, Litaf, Rasa2, C1galt1, Rpl21, Tusc3, Myl9, Stc1, Actg1, Ccdc28b, Sowahc, Pde7b, S1pr3, Gng12, Aldh1l1,
Fam91a1, Osmr, Gsta4, Tnfaip2, Gabrb3, Serpina3n, Pex5l, Ndufs4, Sorbs1, Slc1a2, Mgst1, Rwdd4a, Gcc2, Tagln, Snx5, Rgs20, Fam107b, Rnasel, Impact, Ankrd28, Hspa13, Pdpn, Arhgef3, Glipr2, Il13ra1,
Ak2, Grk3, Gpt2, Cdk19, Rap2b, Fos, Aspg, Zwint, Mrps33, Serpina3i, Map1b, Myof, Hmox1, Wdr1, Vcl, Eepd1, Alg11, Selenop, Aff4, Pcdh9, Dipk1a, Cstf2, Tubb2b, Tuba4a, Prmt2,
Npc1, Cnn2, Timp1, Odc1, Pspc1, Akr1e1, Nfe2l2, Gbp6, Rassf2, Zfp365, Syt4, Gbp2, Cyp1b1, Stk32a, Ssr3, Itgav, Spred1, Gosr2, Slc1a3, Aldh5a1, Slc16a1, Cdk17, Gaa, Gstm1, Maoa,
Snap29, Bcas1, Dkk3, Sulf1, Golm1, Erbin, Lypd1, Dock9, Magt1, Ptx3, Marcks, Dnaaf9, Mdk, Grm7, Grpel1, Plk2, Emp2, Cpxm1, Scg3, Trappc2, Ccdc122, Lpcat1, Nras, Mmd, Fbxl5,
Aqp4, Rps6ka5, Itpr2, Ppp1cc, Ganab, Plau, Pfkm, Araf, Cnn3, Slc7a11, Itgb8, Zhx1, Gm6710, Pdha1, Rragd, Tmem170b, Prr5l, Selenot, Tmed5, Asah1, Npl, Acta2, Rida, Tgm1, Acly,
Trf, Coa5, Gap43, Mpv17l, Apaf1, Rimklb, Cfap36, Cmtm3, Hnrnpa1, Akirin1, Syt11, Erg28, Sc5d, Itga7, Cacna2d3, Npas3, Slc1a4, Glud1, Enpp2, B3gnt5, Arl6ip1, Grm5, Neto2, Stard7, Slc6a1,
Fads1, Cdip1, Scg2, Cdh11, Ndufa3, Rps24, Rps15a, Atp5mj, Unc80, Csmd2, Fam8a1, Gm14305, Tmbim6, Unc79, Tmsb10, Col4a6, Fam167a, Dbt, Hpgd, Agl, Bex3, Vipr2, Ppm1k, Cav1, A2m

Study: GSE135308
